Organism: Homo sapiens
Source: Harmonizome dataset CM4AI KOLF21J CRISPRi Gene Perturbation Atlas
Set type: gene perturbation
Association: gene-gene perturbation associations by differential expression of gene A following perturbation of gene B
Measurement: gene expression by RNA-seq

Increased expression (271):
NCAN, AKR1C2, PEAR1, PDZD9, NME8, FETUB, DMRTC1B, OLFM3, FAM86B2, HCRTR2, TRIM72, RFPL2, TMEM176A, SPINK7, HHEX, AKAP6, HNF4A, TSSK4, XPNPEP2, ENPP6, LURAP1L, TXLNB, RXFP2, SERPINA12, SPAM1,
TNFAIP6, GCKR, TDRD6, GYS2, C2orf78, GSTT2, MYL5, OIT3, ITIH2, ACRBP, CCDC83, HOXB2, MEIG1, ZC3H11B, SULT6B1, PTGS2, FSCN3, MS4A15, SMIM5, CD68, CPB2, ACVRL1, DNASE1L3, SHD, S100A1,
MUC22, B3GNT9, AOC1, ACTL10, TMEM276-ZFTRAF1, STING1, ELFN2, DDC, ZAR1, ST6GALNAC1, MYH6, HTRA4, DUSP9, KRT86, SLC2A2, IFIT1B, STYXL2, TTLL13, GNG14, LRRC8C-DT, CIMAP1D, C17orf113, LOC124902436, RHEX, GARIN6,
NFILZ, DEFB131B, WDR97, DNAI7, GC, GCSAM, GATA4, RSPH14, HAPLN2, SCRT2, ZIC4, OR2AT4, TMEM235, PTP4A1, CKM, CLIP4, ZSWIM2, CHRD, PGC, SLAMF6, ASIC4, LGSN, LRRC71, SHC4, FRK,
PGA5, UTS2, GLIPR1L2, CCR3, PRR18, KCNT1, MTNR1B, RAB7B, CLK3, GLOD5, FAM163A, CAMK2B, ERICH6B, WFDC6, F2RL3, FRAT1, KCNF1, APOC2, CLEC4G, C22orf42, CYP2C18, AQP4, HSD17B13, GABRD, PMP2,
FBXO39, RPA4, EBF4, FNDC8, MYF6, SEMG1, GAGE10, SUPT20HL1, CEBPA, ALOXE3, P2RX1, ORM2, EFCC1, NMBR, SERPINB2, KCNA4, CCNA1, WNT6, EOMES, GOLGA8M, PDK4, FOXS1, CSDC2, RGS4, HSD11B1,
SST, PDF, KCNV1, SPEF1, PLCL1, SLC4A1, FAM135B, GLRB, GDPD5, CDH17, DAW1, SEZ6L, FOSB, POTEI, TAS2R41, CLCA1, PRR15L, ZBED6, LCP1, ZBED3, CD80, EPO, SLX1A, DAND5, SLC34A3,
ANGPTL5, TGM7, CYP2J2, TGM2, FLRT3, KCNH3, ADGRF1, CEACAM20, TGM3, ANKRD2, PGM5, DNAH8, TMIGD2, SNTN, CHAD, TNNC1, H4C6, KIRREL2, FBXW12, RPS19, SPATA20, UFSP2, LZTS1, PCDHA10, RAB39A,
TMEM132A, ISCA2, SPATA2L, SUPT3H, POTEJ, HGF, CUL1, WNT3A, MIS18A, LRRC2, MLXIPL, FLOT2, ZNF518A, MTX2, BICD1, MMP25, ZBTB21, SGCB, TMEM131, OAT, GPR22, C2orf80, SLC5A9, CDC14A, H2AC14,
TELO2, ZNF235, SLC25A53, TMPRSS5, RASGEF1B, LMO4, NBEA, FADS1, MRI1, HTATIP2, MAST3, TMSB10, AFG2A, CD151, UROS, GNGT1, TUBB4A, MAGI2, C1GALT1C1, SPINDOC, DCAF11, NAA40, NPR1, M6PR, IGSF9,
YJEFN3, ZNF511, RPL24, ZNF419, ZNF408, TBCE, H4C4, DNAJB1, PRKN, RGMA, FIZ1, TXN2, ZNF697, FTH1, FBXO7, FXR1, PHLDB1, NFE2L1, CADM2, ZBTB37, MAOB

Decreased expression (126):
ZAN, USH1C, SEMA6D, A2ML1, ABCA2, ZNF350, CATSPERD, FXYD3, LCN10, ABCC2, TMEM52B, DNAJB13, HYAL3, SHOX, PTX3, SCG2, GABRG1, CCDC152, ADAMTSL2, DRP2, TLR2, CBY3, AMH, H4C12, UPK1A,
GOLGA8H, MINDY4B, BHMT, ALX4, PLAAT4, MOG, CD27, INCA1, SLC22A6, B3GNT8, NBPF14, PARVG, FUT1, NR4A1, LRIF1, BBS12, DPEP1, VPS9D1, KLHDC8B, UBA5, EIF2AK2, RNF212, WFDC10B, SLITRK4, MANF,
NSD2, GLT8D1, PLRG1, GMPPA, CCDC157, ANKRD44, FBXW9, MCMBP, TOB1, SMC5, SORT1, FRRS1L, POLH, VWDE, STUB1, NARS2, EBPL, SND1, NBR1, NAGPA, DBP, FBXL13, EDEM1, SSU72, PINX1,
CDK7, EPHA8, COL16A1, RUNDC3A, NOL4, ITPRIPL2, CRELD1, COLGALT2, RRAS, BCL2L10, ADAMTS18, TEN1, DPF3, MPZ, RASSF9, BMPER, SMIM24, WDR88, C11orf98, BROX, USP49, CFD, DNAH1, CMTM1, SVOPL,
ACSL6, ACTL6B, DET1, ITLN2, EFNB3, SPON2, RAPGEF3, COX6B2, RSPH9, TNN, CFAP96, ZYG11B, RNF14, KIF20A, TBC1D14, MRPL35, PARP8, MAGT1, STPG1, SLC9D1, PPM1N, TTF2, AS3MT, RNF2, COL6A2,
KIAA1328

Gene set: CXCR4
chemokine (C-X-C motif) receptor 4. This gene encodes a CXC chemokine receptor specific for stromal cell-derived factor-1. The protein has 7 transmembrane regions and is located on the cell surface. It acts with the CD4 protein to support HIV entry into cells and is also highly expressed in breast cancer cells. Mutations in this gene have been associated with WHIM (warts, hypogammaglobulinemia, infections, and myelokathexis) syndrome. Alternate transcriptional splice variants, encoding different isoforms, have been characterized. [provided by RefSeq, Jul 2008] (NCBI Entrez Gene Database, 7852)
